# CRCGN016_MCF10A.WT.HP_24H:O20

Organism: Homo sapiens
Source: Harmonizome dataset Carcinogenome Chemical Perturbation Carcinogenicity Signatures
Set type: small molecule perturbation
Association: gene-small molecule perturbation associations by differential expression of gene following small molecule perturbation
Measurement: gene expression by L1000 assay

tegafur 34.0 um perturbation at 24 h in MCF10A.WT.HP (Carcinogenome)

Increased expression (107):
- CDPF1 (cysteine rich DPF motif domain containing 1)
- HBA1 (hemoglobin subunit alpha 1)
- HBB (hemoglobin subunit beta)
- TICAM1 (TIR domain containing adaptor molecule 1)
- COMP (cartilage oligomeric matrix protein)
- SPAG4 (sperm associated antigen 4)
- PRKCQ (protein kinase C theta)
- ERO1A (endoplasmic reticulum oxidoreductase 1 alpha)
- CCP110 (centriolar coiled-coil protein 110)
- EDEM1 (ER degradation enhancing alpha-mannosidase like protein 1)
- CCNE2 (cyclin E2)
- CASP2 (caspase 2)
- ST6GALNAC2 (ST6 N-acetylgalactosaminide alpha-2,6-sialyltransferase 2)
- HERC6 (HECT and RLD domain containing E3 ubiquitin protein ligase family member 6)
- DDB2 (damage specific DNA binding protein 2)
- DECR1 (2,4-dienoyl-CoA reductase 1)
- IFI6 (interferon alpha inducible protein 6)
- GTPBP8 (GTP binding protein 8)
- MNDA (myeloid cell nuclear differentiation antigen)
- DDX60 (DExD/H-box helicase 60)
- RAB27A (RAB27A, member RAS oncogene family)
- LGALS9C (galectin 9C)
- DCUN1D4 (defective in cullin neddylation 1 domain containing 4)
- FKBP14 (FKBP prolyl isomerase 14)
- TRIM5 (tripartite motif containing 5)
- LGMN (legumain)
- FLCN (folliculin)
- FGR (FGR proto-oncogene, Src family tyrosine kinase)
- APOL6 (apolipoprotein L6)
- CCL2 (C-C motif chemokine ligand 2)
- HERC3 (HECT and RLD domain containing E3 ubiquitin protein ligase 3)
- BAX (BCL2 associated X, apoptosis regulator)
- MAB21L1 (mab-21 like 1)
- OAS2 (2'-5'-oligoadenylate synthetase 2)
- TFEB (transcription factor EB)
- CLN8 (CLN8 transmembrane ER and ERGIC protein)
- BEND5 (BEN domain containing 5)
- TCEA2 (transcription elongation factor A2)
- TRMT2B (tRNA methyltransferase 2B)
- LDAF1 (lipid droplet assembly factor 1)
- KCNA5 (potassium voltage-gated channel subfamily A member 5)
- SLC47A1 (solute carrier family 47 member 1)
- CYBB (cytochrome b-245 beta chain)
- FCGR1A (Fc gamma receptor Ia)
- MX1 (MX dynamin like GTPase 1)
- TMEM45A (transmembrane protein 45A)
- SLC8B1 (solute carrier family 8 member B1)
- TOPBP1 (DNA topoisomerase II binding protein 1)
- COPZ2 (coat protein complex I subunit zeta 2)
- RALA (RAS like proto-oncogene A)
- EIF2S3 (eukaryotic translation initiation factor 2 subunit gamma)
- RAP1GAP (RAP1 GTPase activating protein)
- PSMC3IP (PSMC3 interacting protein)
- MTCL1 (microtubule crosslinking factor 1)
- PPP1R17 (protein phosphatase 1 regulatory subunit 17)
- TBCCD1 (TBCC domain containing 1)
- TRIM22 (tripartite motif containing 22)
- SEC22A (SEC22 homolog A, vesicle trafficking protein)
- ZNF136 (zinc finger protein 136)
- TBC1D8B (TBC1 domain family member 8B)
- IRAK4 (interleukin 1 receptor associated kinase 4)
- IRF9 (interferon regulatory factor 9)
- PPP1R13L (protein phosphatase 1 regulatory subunit 13 like)
- CATSPER2 (cation channel sperm associated 2)
- COX7A1 (cytochrome c oxidase subunit 7A1)
- C5 (complement C5)
- NCKIPSD (NCK interacting protein with SH3 domain)
- TRIM16 (tripartite motif containing 16)
- WDR76 (WD repeat domain 76)
- ADAM28 (ADAM metallopeptidase domain 28)
- OAS3 (2'-5'-oligoadenylate synthetase 3)
- CGRRF1 (cell growth regulator with ring finger domain 1)
- ABHD18 (abhydrolase domain containing 18)
- RBBP5 (RB binding protein 5, histone lysine methyltransferase complex subunit)
- PGPEP1 (pyroglutamyl-peptidase I)
- ZNF506 (zinc finger protein 506)
- DGKG (diacylglycerol kinase gamma)
- RGS2 (regulator of G protein signaling 2)
- TBXA2R (thromboxane A2 receptor)
- WNT2 (Wnt family member 2)
- CDC45 (cell division cycle 45)
- SCGB2A1 (secretoglobin family 2A member 1)
- SSR3 (signal sequence receptor subunit 3)
- RHEX (regulator of hemoglobinization and erythroid cell expansion)
- CREB5 (cAMP responsive element binding protein 5)
- HCFC2 (host cell factor C2)
- ZIM3 (zinc finger imprinted 3)
- CCDC15 (coiled-coil domain containing 15)
- OLR1 (oxidized low density lipoprotein receptor 1)
- LRIG2 (leucine rich repeats and immunoglobulin like domains 2)
- ATP10D (ATPase phospholipid transporting 10D (putative))
- DCLRE1B (DNA cross-link repair 1B)
- ECM2 (extracellular matrix protein 2)
- PGAP4 (post-GPI attachment to proteins GalNAc transferase 4)
- GOLGA1 (golgin A1)
- LY6G5C (lymphocyte antigen 6 family member G5C)
- TCTN1 (tectonic family member 1)
- NAA40 (N-alpha-acetyltransferase 40, NatD catalytic subunit)
- MSX2 (msh homeobox 2)
- PPFIA4 (PPFI scaffold protein A4)
- TAF5L (TATA-box binding protein associated factor 5 like)
- DNAJC22 (DnaJ heat shock protein family (Hsp40) member C22)
- GPC4 (glypican 4)
- CDC6 (cell division cycle 6)
- ADM (adrenomedullin)
- CHRNA2 (cholinergic receptor nicotinic alpha 2 subunit)
- TYROBP (transmembrane immune signaling adaptor TYROBP)

Decreased expression (90):
UBE2C, CDC20, PLK1, KIF14, PSRC1, AURKA, KIF20A, TOP2A, NCAPD2, ARID4B, BASP1, PSIP1, HMG20B, CAB39, LBR, ENOPH1, CENPA, THAP11, PIMREG, CD320, ASPM, TOMM34, CDC25B, CCNB2, NUSAP1,
CCNB1, TROAP, KIF4A, KPNA2, SGK1, TPX2, TES, CDCA3, CENPF, PTTG1, YKT6, HJURP, ADI1, CDCA8, MAP4K4, HMMR, NEK2, PCCB, SLAMF1, AURKB, MT1X, UBE2S, PPP2R3C, BIRC5, CDC25C,
DLGAP3, DNAJC2, RBM6, CKAP5, NDC80, CCNF, PSMG2, CCNA2, DLGAP5, RALGDS, KIF23, TACC3, MYC, RPN2, KIF18A, HMGB2, FBXO7, TUBB6, RRS1, OXSR1, PUM3, CDKN3, MAP3K4, ANKRD27, NUP93,
SPAG5, TTK, CEP55, DDX10, LRRC8D, CORO1A, COL9A3, ANXA2, MED17, REXO4, TAC4, WDR12, NGRN, IGFBP1, CLTC
